BRD-K01978082
Homo sapiens, Harmonizome dataset LINCS L1000 CMAP Chemical Perturbation Consensus Signatures

Set type: small molecule perturbation
Association: gene-small molecule associations by differential expression of gene following small molecule perturbation
Measurement: gene expression by L1000 assay

Increased expression (393):
RXRG, DNASE2B, SYK, ZNF385D, FAIM, ZNF232, UBFD1, FGF18, LOC100130331, RPL19, TNFRSF21, GRK3, MTUS1, TICAM1, SLC30A4, HBE1, COPS7A, ATP6V1F, CD9, PRDM9, ZNF365, OR2W1, TAS2R3, LRRC37A4P, IKZF1,
COPZ2, MTAP, RPL37A, MYH1, CALCA, C5AR2, DYRK2, PSMC4, FAIM2, IMPA2, NEUROD1, RPS24, CPA4, SMARCD2, PCDHA2, AMELY, OR2B2, ELAC1, CCN5, SLCO3A1, LILRA2, RHEBP1, HMHB1, PCYT1B, FASTK,
PDE12, NUDT9, DGKE, SCN4A, APBB1IP, ULBP1, TEX41, ZNF74, STAT1, BTG2, AURKB, BPHL, FAM124B, NPY2R, SPICE1, RPS27A, RAG2, EXOC6B, RPUSD2, MKLN1, ARMCX2, PPP1R3A, ZBTB44, GALR1, CSNK1G1,
COL1A2, DMRT1, LSM5, RPS5, BTG4, PTK2B, OXA1L, GPR63, OR10H3, ABHD6, BCL2L11, THSD7A, PCYT1A, ITGB1, KATNBL1, PFDN6, LRRC17, MYH4, TRIM3, PLA2G7, TIMM22, RPLP1, GABRG3, NMBR, TP53I3,
CCT8L2, ZNF202, PITX2, COL5A3, F2RL2, MTMR8, NLGN4Y, CRYBA2, C1orf50, IFNA8, PSMB5, CTAGE1, TRAIP, ABL2, ANXA4, OR2B6, GNAT2, TAAR2, BDKRB1, METTL22, FIS1, FKRP, POLR1D, SHB, MPDU1,
ARFIP2, MAP2K5, CHRNB4, TRIM36, HS3ST2, SAP30, KCTD12, APAF1, CUL1, ABI3BP, RPL7A, ZNF492, BRCA1, CNTN5, ARHGAP22, HTRA1, BET1L, HDHD5, VPS50, RAD51D, GRIN2B, FAM13C, ZW10, MTMR7, TAS2R16,
OCM2, MPI, TIMM50, TOP3A, MAP3K7CL, RPS13, MYO1E, TCL1B, TMEM161A, PFKL, HTR1F, TPI1, ATXN2L, SSX7, SETD6, TMA7, GFER, KCNH6, ZNF407, GATA3, SH2D3C, SLC27A6, LIG3, THAP11, POPDC3,
HBZ, FGD1, KIAA0408, RFWD3, BMP6, ASTN2, GINS3, SKP2, HOXC4, ZNF576, IKZF2, PI4K2A, SUPT7L, GPR68, ABCF2, PSMB9, IRF9, FAM163A, PCDHGB6, ZNF460, CTSF, ZNF682, PEX19, TNFAIP6, RAD52,
ARHGEF26, RAD51AP1, HERC4, MAGEB3, GAP43, TRIM13, SGK1, IL12RB2, NCK2, ZXDB, FLAD1, SNX29P2, PPIB, NEU3, SMIM2, TULP3, ZNF257, CDK6, AUP1, MPZ, DPT, ISOC1, BFAR, TDRKH, PRDM1,
CEP41, EDC3, IFNA16, CIAPIN1, PDCD1LG2, DLGAP1, KCNK13, APH1A, FBXL14, GAS7, WBP4, KIAA0753, RPL41, H2AC25, NOS2, UNC5C, DEDD, CSN2, TEDC2, DDX1, RNF17, RPS18, ADO, S100A11, CFAP43,
CETN1, TRIM68, MSX2, TERT, KIR3DL1, AP1S1, TPT1, TXLNG, PDPN, TRMT1L, RRH, NACAD, NCLN, PTHLH, VAMP2, VASH2, QRSL1, DNM1L, EIF3F, ZNF205-AS1, FYB1, ERICH1, PPARA, GFOD1, TBC1D22B,
HELLS, TOR1A, RPL9, CDK2AP1, NDUFB2, FGL2, SPATA31F2P, CNOT7, ACVR2B-AS1, RPL26, NECTIN1, STAMBPL1, WDR91, OAZ3, AMMECR1, TLR5, MKKS, CADPS, DBR1, ARSA, LEFTY1, CCRL2, THAP7, TEAD4, RNF13,
NGDN, ZNF562, CCDC144A, CACNB2, HS3ST3B1, B3GALT1, EEF2, SERPINI1, TRIM21, PNLIPRP2, ART1, CCR3, KIAA0930, NFATC2IP, EYA3, TRMT1, RXRB, RPS16, RAVER2, ADAMTS12, DHRS2, PREB, PPP4R3B, ZNF500, ZNF613,
TAF5, PHB2, SFRP5, MLF2, TRDN, CHEK2, RNF8, REPIN1, TMEM51, FASTKD4, HNRNPA3P1, SUCLA2, PDPR, PF4V1, PPP1R13B, ANKS1A, YEATS4, DAXX, ALPP, FPR3, MECOM, ZNF702P, PDE6C, PPP3CC, IFNA5,
ANKRD10, CSPG4, TTLL4, ARL5A, NLGN4X, APOO, SLC12A2, SLC18A2, GLUL, AAMP, RPS4X, AIPL1, METTL25B, JCHAIN, CRISP2, PSMB6, FRMPD1, MSH4, UBIAD1, MIS18A, RPS15, ZNF423, CARM1, RTEL1, BEX1,
LCOR, FRAT2, RPS25, PKP1, MYLK3, ADRA1B, ZNF14, GNL3L, BNC2, GSN, MUTYH, CHRNA1, ARF5, ENTPD2, SLC52A1, ARHGEF11, ECSIT, MAPK8IP1

Decreased expression (302):
ZNF185, TCTN1, RNF128, FAF2, EDEM1, TSPAN4, CCNA2, ALCAM, DIPK1A, HARS1, DHTKD1, CNOT6, PAEP, EMC3, SLC39A4, LPIN2, CHFR, NOS3, SMURF1, DCUN1D4, CASK, RAB11FIP2, ADAMTS3, GLUD1, MAN1A2,
NOX5, DCTN4, GRAMD2B, FAT4, SLC4A4, ZNHIT6, IL21R, ZNF516, ADNP2, PER3, DUSP3, DIO2, SPX, ATP6V0E1, PBRM1, PIKFYVE, CLIC2, VPS13B, GADD45B, YARS1, ETF1, MECP2, NQO1, C5orf15, CLTC,
YLPM1, GLB1L2, HSPB7, MTMR1, ENPEP, WFS1, KIAA0232, BAD, NDNF, CPSF6, PPP6R3, MED13, PTPRM, ACAT2, KDM3B, SSUH2, STK3, HS2ST1, PANK3, TRAPPC9, CORO7, CEP170, EHD1, ZCWPW1, TRAF5,
RAB3GAP2, HELZ, SPEN, PIK3C3, CNOT8, ARAP2, BIRC2, SERPINB8, UBR4, PHF20L1, GPATCH2, NPPA, SOS2, UBR5, PLAT, PCNX2, LMO3, TMC6, ZFC3H1, SPAG1, HSPD1, B4GAT1, PIK3C2B, TAPT1, INTS3,
DNAAF11, PHACTR2, BBOF1, DLD, ITGA1, IDH3G, RALYL, EIF2S1, FAM168B, NPR3, LPGAT1, UIMC1, GREM2, SCTR, NUSAP1, MCTP2, TOGARAM1, BAZ1A, YWHAZ, DIAPH1, MAP3K13, OPA1, SEC31B, SLC16A7, TSPYL4,
DSCAM, RAC2, A1CF, CTNNA3, VCX2, SRBD1, CREBZF, RNF19A, DNAJC16, DYNC2H1, SIL1, ARHGEF9, STAT4, MTMR11, ENPP2, CANX, TAOK3, RTN3, DPY19L4, NAA40, PLIN4, DOCK6, DDX41, HOXA11, UGT2B28,
RAB17, MTHFD1, SIPA1L1, ACSL5, SEMA4G, TBX10, TAC3, HMGCS2, CXXC4, PSME4, ASIP, PAK2, BCAP31, KCNA2, IK, SLC25A46, ATP6V1D, CMPK1, ABHD4, SOCS1, BMP3, VAMP7, CNTNAP1, BTAF1, RNF11,
FUT9, PARP8, ANKRD17, PABPC3, RNF4, ADAM28, CDCA4, FANCA, FHIT, GIGYF2, SLCO2A1, E2F2, PALS1, TRIP12, LY6E, ITPKA, PPP1R26, TTC1, PIP4K2A, PRL, RBMS1, TSPYL1, PPP1R12A, KIFC3, PPM1A,
ERG28, MAP3K12, SP140L, EFCAB14, G3BP2, FZD4, PROSER1, PNMA2, ACSF2, NF1, RAB4A, TM9SF2, PRKCZ, SETX, CARD14, MTNR1B, WWC2, DLX5, NPLOC4, PAM, ZHX2, TMX1, GON4L, RHOF, HMMR,
HDAC1, VGF, LRIF1, SLC23A2, CHRNB2, ATP4A, TBC1D1, TMEM135, TBC1D9B, PRR13, CRTC1, MTHFR, VEGFC, SLC5A6, SLC7A10, APLP2, ARB2A, NECAB2, ALDOC, ALG6, MOB1A, PMAIP1, CRH, TBP, MAOA,
TBL1XR1, NKX2-1, DSTYK, CTDP1, MRPL49, SEC24A, RRP1B, FLT1, EHHADH, TTLL5, ANO3, STAP2, BATF, DDX42, CFLAR, DYNLL1, ITPR2, BHMT2, ABTB2, RANBP17, ACTR2, PHLDB1, APOBEC3B, CLTB, TAF2,
PIEZO1, ABCC3, TTC13, TYMS, SERPINA4, SEL1L, EVI5, RUFY1, ATRN, PDZK1, FAM114A2, SLC35E1, VSTM4, RTF1, BCAS1, CLIC3, PIK3R4, DKKL1, ZFAND3, NOTCH2, FLRT1, CITED1, PLAAT3, EPHB1, ST6GALNAC2,
TPMT, DIO3
